Organism: Homo sapiens
Source: Harmonizome dataset NIBR DRUG-seq U2OS MoA Box Gene Expression Profiles
Set type: drug perturbation
Association: gene-drug perturbation associations by differential expression of gene following drug perturbation
Measurement: gene expression by RNA-seq

Increased expression (73):
- TIMM8B (translocase of inner mitochondrial membrane 8 homolog B)
- APRT (adenine phosphoribosyltransferase)
- RPL18A (ribosomal protein L18a)
- CSNK2B (casein kinase 2 beta)
- COX8A (cytochrome c oxidase subunit 8A)
- RPL35 (ribosomal protein L35)
- RPS5 (ribosomal protein S5)
- COX6B1 (cytochrome c oxidase subunit 6B1)
- HSPB1 (heat shock protein family B (small) member 1)
- RPL15 (ribosomal protein L15)
- CST3 (cystatin C)
- LSM7 (LSM7 homolog, U6 small nuclear RNA and mRNA degradation associated)
- RPL18 (ribosomal protein L18)
- C12orf57 (chromosome 12 open reading frame 57)
- KRT81 (keratin 81)
- RPS19 (ribosomal protein S19)
- TMEM258 (transmembrane protein 258)
- CDC20 (cell division cycle 20)
- RPL36 (ribosomal protein L36)
- LAMTOR4 (late endosomal/lysosomal adaptor, MAPK and MTOR activator 4)
- FAU (FAU ubiquitin like and ribosomal protein S30 fusion)
- ZNHIT1 (zinc finger HIT-type containing 1)
- RPL28 (ribosomal protein L28)
- RPS16 (ribosomal protein S16)
- RPS18 (ribosomal protein S18)
- RPL29 (ribosomal protein L29)
- ROMO1 (reactive oxygen species modulator 1)
- C19orf33 (chromosome 19 open reading frame 33)
- RPLP1 (ribosomal protein lateral stalk subunit P1)
- RPS15 (ribosomal protein S15)
- PPDPF (pancreatic progenitor cell differentiation and proliferation factor)
- NDUFA11 (NADH:ubiquinone oxidoreductase subunit A11)
- FES (FES proto-oncogene, tyrosine kinase)
- KRT17 (keratin 17)
- SNRPD2 (small nuclear ribonucleoprotein D2 polypeptide)
- MICOS13 (mitochondrial contact site and cristae organizing system subunit 13)
- NAA38 (N-alpha-acetyltransferase 38, NatC auxiliary subunit)
- UBA52 (ubiquitin A-52 residue ribosomal protein fusion product 1)
- GAPDH (glyceraldehyde-3-phosphate dehydrogenase)
- SSR4 (signal sequence receptor subunit 4)
- HSD17B10 (hydroxysteroid 17-beta dehydrogenase 10)
- RPS28 (ribosomal protein S28)
- RPS3 (ribosomal protein S3)
- PHPT1 (phosphohistidine phosphatase 1)
- TMSB10 (thymosin beta 10)
- MT1B (metallothionein 1B)
- GSTP1 (glutathione S-transferase pi 1)
- S100A9 (S100 calcium binding protein A9)
- RPS9 (ribosomal protein S9)
- EXOSC4 (exosome component 4)
- RRP9 (ribosomal RNA processing 9, U3 small nucleolar RNA binding protein)
- MT1E (metallothionein 1E)
- ATP5MF (ATP synthase membrane subunit f)
- TUBB (tubulin beta class I)
- RPS15A (ribosomal protein S15a)
- GADD45GIP1 (GADD45G interacting protein 1)
- MZT2B (mitotic spindle organizing protein 2B)
- UQCC2 (ubiquinol-cytochrome c reductase complex assembly factor 2)
- RPL35A (ribosomal protein L35a)
- RPL37 (ribosomal protein L37)
- RPS27 (ribosomal protein S27)
- IFITM3 (interferon induced transmembrane protein 3)
- COX5B (cytochrome c oxidase subunit 5B)
- CCNI (cyclin I)
- VPS28 (VPS28 subunit of ESCRT-I)
- NDUFA3 (NADH:ubiquinone oxidoreductase subunit A3)
- SELENOM (selenoprotein M)
- S100A11 (S100 calcium binding protein A11)
- BLVRB (biliverdin reductase B)
- SERF2 (small EDRK-rich factor 2)
- ELOB (elongin B)
- NDUFB7 (NADH:ubiquinone oxidoreductase subunit B7)
- FIS1 (fission, mitochondrial 1)

Decreased expression (12):
- JAM3 (junctional adhesion molecule 3)
- CENPVL3 (centromere protein V like 3)
- EDA2R (ectodysplasin A2 receptor)
- MCM3 (minichromosome maintenance complex component 3)
- YBX3 (Y-box binding protein 3)
- ANKS1A (ankyrin repeat and sterile alpha motif domain containing 1A)
- MAGEA1 (MAGE family member A1)
- PRDX3 (peroxiredoxin 3)
- ACTN1 (actinin alpha 1)
- MRPS18B (mitochondrial ribosomal protein S18B)
- WTAP (WT1 associated protein)
- GLIPR1 (GLI pathogenesis related 1)

Set: BD-99-DU20_10uM
Dose=10uM, 2-(furan-2-yl)-4H-3,1-benzoxazin-4-one, Elastase inhibitor targeting CELA1 (Novartis, 296003)
Link: https://pubchem.ncbi.nlm.nih.gov/compound/296003
